# INO80D

Organism: Homo sapiens
Source: CM4AI KOLF21J CRISPRi Gene Perturbation Atlas, Harmonizome

Up-regulated genes (283):
CLN6, NOTCH2NLR, NT5DC4, SPAG6, AMER3, CD200R1, TMEM126A, DCLK3, DDTL, TRIM15, RESF1, FOXO3, POU4F1, USP54, IFI35, PNMA8B, DYNAP, ADAT1, PRDX1, NLRP6, ZNF502, LRRC24, DCST2, KCNJ9, TMEM255A,
GREM2, TIMP1, SIM1, CPSF2, H2BK1, RNF113B, CABCOCO1, RRAGA, SCG2, NOBOX, CARNS1, MYG1, OLFM4, BMAL1, TIGIT, HPR, GSTP1, HSPA1L, KLHL35, SLC37A4, GPR75-ASB3, TAS2R13, KCNJ1, PNPLA1, POLR2K,
ZNF236, OR2F1, TFR2, EZH2, GOLGA8N, C22orf31, NOTUM, AFF4, ZNF396, B3GLCT, ZFYVE1, FIMP1, CXCL13, SPINK14, ISLR2, SETSIP, ALDH8A1, RPL13, CATSPERG, KHDC3L, SYCE3, THAP8, SC5D, SLC51B, RBP2,
ABCB11, HGF, MORF4L1, KLHL1, C3orf22, MEIKIN, NFKBIA, NMU, RUVBL1, ZNF384, PTGER2, CTU2, MIER2, CROCC2, USP53, SLC52A1, SLITRK3, CCDC70, PGAP2, MREG, NCBP2L, PLEKHS1, MS4A4E, CFAP410, KLK4,
KANSL2, SLC26A9, NOX1, RALYL, MYO3A, YPEL4, SSBP1, KCNH3, RABGAP1L, PSMB1, GARIN1A, ZNF665, SPAG8, LTB, SERPINB8, TTC21A, SLC6A18, MTF1, FAM163A, CABP4, MS4A4A, TAF1L, CAPN12, PREPL, SLC4A7,
SPDYE9, RAI2, IFIT1B, ANKRD2, GYPE, CD22, TRPM2, SPON2, SCGB3A1, UPB1, BEX3, NUTM2D, GAD2, EEF1A1, CEBPZOS, OR5A1, SBK3, NUTM2F, RAB11FIP3, GALNT15, CERKL, SLC25A41, MCEMP1, SERPINA10, SULT1C2,
DPEP2, SYT15B, ZNF703, HHIPL2, LRRD1, TBC1D28, KIFAP3, OC90, TUBA4B, SPOCD1, POU3F2, FBXO40, KL, PCDHGB7, OR2B11, ATP5MC1, SLC6A4, ZNF691, KIF3B, CFAP107, TRAPPC4, RHOJ, CD28, ABCB5, CFB,
FIGNL2, INSM1, CEP295, RNF216, SMIM31, GSDMC, FGL1, TRAPPC6A, LOX, TRHDE, IL12A, PHOSPHO1, HTR1F, CIMAP1B, CELA2A, ACOT1, FPR3, ADAM2, UNC13C, NDP, MYBPHL, ADGRG3, NCS1, H1-6, IFT70A,
DDX31, HAPSTR1, LKAAEAR1, MYOZ1, UBE2L5, CSTL1, MEIS1, FCMR, ELAPOR1, CISH, LY6G5C, DPRX, DPY19L1, PIWIL2, CPSF4L, UROD, TMEM139, SGK2, AMMECR1L, TBC1D26, LYG1, DLX4, MOG, C8orf90, CCDC150,
CAPN11, SEC24D, SAMD15, CLDN22, FAIM2, HBA1, LMAN1L, UROC1, DVL2, ZPLD1, CACNG1, GLA, DBX2, DNAJC7, CYP2A6, SLCO1C1, AMN1, SLC11A2, PARP3, ILF3, NHLRC1, FBXO5, TGM6, MRGPRX3, FGF21,
PDCD1LG2, LDHD, P2RY2, SLC22A14, TNIP3, OR13A1, ARMCX5-GPRASP2, LSAMP, MMP19, POFUT3, GMNC, TMIGD2, GOLGA6C, GALE, ART1, LRATD2, OR2A5, TEX13A, STAP1, PRB3, MUC22, RGPD4, ALPK2, KDM4B, MROH8,
TEKT2, SPINK13, ARSF, ZNF786, ZMYND15, GPR68, CD5L, CIBAR2
